Organism: Homo sapiens
Source: Enrichr library RNAseq Automatic GEO Signatures Human
Set type: genes differentially expressed between conditions of a GEO RNA-seq study

Up-regulated or higher (250):
PAK6, CT45A3, PRODH2, LIN28A, ABCC2, CA8, NES, SLC46A3, CHST10, TAFA4, PDE10A, SBSN, SEMA6A, CD22, S100A10, SEC14L4, CH17-296N19.1, ANXA13, RPS6KA5, SLC17A3, RET, CMKLR1, DGCR6, IL6R, APLP2,
UPK1B, LRRC34, CROT, ELOVL4, SORCS2, SYN2, NIPAL1, ARHGEF6, CDH23, SLC47A1, CT45A9, VNN1, ALDH1L1, PHLDA1, CCDC177, MPDZ, RUNX2, LONRF3, DMRT2, FBXO27, PXDC1, ETV2, ZBTB32, SLC22A3, RNLS,
ADRA2A, PXMP4, COX6B1, ABCB1, NTF3, SLC16A9, RIMBP3, SSX5, WTIP, PNPLA6, ANKS4B, CNTNAP3, CDK15, FAM107B, TRIM55, MAGEA1, B3GNT5, AMBP, GCNT4, CYS1, SPP1, CBLN1, RP11-104H15.12, RND3, RP11-281O15.7,
PDGFB, CLTRN, PCDH20, MEIOB, FAM149A, PTGDS, BEX5, GLI3, SPRY2, HACD1, POTEKP, PCDHAC2, RHOXF1P1, CAVIN1, GJA3, MAP6D1, TP73, ALLC, STAG3, HHEX, HAS3, ZNF879, NEU4, AP1S2, KLF7,
PPM1M, RDH10, ANKRD20A10P, ZNF280A, GAS1, CCDC116, DUSP6, PCDHB13, RADX, HOXD10, SERINC5, NRN1, FLT3, IGSF11, RNF217, MEIOC, EGR2, GJB3, PHACTR3, DOC2B, CLUHP3, RUNX3, EGR1, PRSS12, PRKAR2B,
TULP2, PKNOX1, RP11-327P2.7, GAD1, ARHGAP23, HPGD, CHN1, HOXD11, SYCP2, COL4A5, SLC1A1, CCNP, TMEM171, EREG, KIRREL2, PRKCQ, GAL3ST4, RP11-295K3.1, PHF19, DPYSL3, ANGPTL2, NFKBIZ, PLA1A, FZD6, TMEM98,
ASCL2, CT45A10, RP11-536C10.12, PAX2, ATP7B, SYNM, LYNX1, GUCY1A1, AK5, CT45A5, STEAP2, KCTD15, PCSK9, SPAG16, MPPED1, SOWAHC, APOM, SLC36A4, CES1, MCIDAS, LRRC37A3, ADGRF5, CDCA7L, ZNF354C, TIAM1,
NLRP1, CNTD1, TUSC1, C2orf72, UGT1A1, AD000671.6, CT45A1, COL13A1, AKAP19, PCSK5, NXPE3, CT45A6, SH3RF3, FGFR1, CLMP, TMEM45B, HMOX1, CD44, LPAR1, TNK1, FZD8, NQO1, RHOU, NF1P10, PDZD2,
HLA-DMB, F2, ARMCX5, ALDH1A1, TBC1D30, GLYCTK, TCN2, ZNF541, TOGARAM2, TMEM179, GPRASP2, THBS1, ID2, RXFP1, SELENOP, PSIP1, FMNL2, DCHS1, BCAR3, IER3, CRYM, FOSL1, ACE2, LAPTM5, GRAMD1C,
CNTNAP3B, MNS1, WSCD2, KNDC1, EN1, PCDHGB5, GAL3ST1, GAGE13, LMO4, PBDC1, UGT1A6, GDA, ALDH3A1, PCDHA11, CH507-9B2.4, CYB5R2, PCDHGB7, IGFBPL1, HOXD1, DUSP4, PLAGL1, RAB4B-EGLN2, VLDLR, RP11-1223D19.6, CLDN2

Down-regulated or lower (250):
A4GALT, ACHE, ACOT2, ACSF2, ACSS1, ACTL8, ADGRG1, AGAP2, AJAP1, ALDH2, ALPP, AMIGO1, ANKRD1, ANOS1, ANXA2R, ANXA8, ANXA8L1, APOL3, ARHGAP24, ARHGDIB, ARL14EPL, ASS1, ATP9A, AXL, BEX3,
BMP4, C1R, C3, CADPS2, CALD1, CAMK1, CAPN13, CAPN6, CARD16, CARD6, CASP1, CAVIN2, CBLC, CCDC69, CCL2, CCND2, CD33, CD74, CDH5, CFB, CGN, CH507-9B2.5, CHMP1B2P, CKMT1A, CNN3,
CNTN6, COL1A1, COL4A1, COL5A3, COL9A2, CPVL, CRIP1, CRYAB, CTSF, CX3CL1, CXCL16, CYP4X1, DIRAS1, DKK3, DLG3, DLX3, DMKN, DST, DYNLT3, EBI3, EDN1, EFNB3, EHD2, ELFN2, ELOVL6,
EMP3, ENC1, ETNK2, FAAH2, FAM114A1, FBLN1, FBLN2, FBXL7, GABRQ, GBP1, GJA5, GLIPR2, GLMP, GPR162, GPR20, GRAP2, GSTM2, GUCY1B2, HBE1, HES7, HIP1, HLA-A, HLA-B, HLA-DPA1, HLA-DPB1,
HLA-F, HS6ST2, HSPA4L, HSPB2, HSPB2-C11orf52, ICAM1, IFI16, IFI27, IFI27L2, IFIH1, IFNLR1, IGF2, IGFL1, IL22RA1, IL32, IL34, INA, JAM3, JAZF1, JPH2, KCNJ12, KCTD14, KIAA0040, KIF1A, KLHL13,
KLK1, KLK6, KRT17, KRT7, L1CAM, LAMB3, LARP6, LBH, LDAH, LGI2, LMTK1, LOXL1, LOXL2, LOXL4, LRG1, LTBP1, LURAP1L, LY75, MAGEC2, MAGED4, MAGED4B, MAPK8IP2, MAT1A, MEIS2, MEOX1,
MERTK, MOB3B, MYH2, MYL9, MYO7A, MYORG, NFU1, NPL, NPTX1, NRSN2, OLFML1, OR51B4, PAX1, PCDHGC3, PDE6H, PEG10, PHGDH, PHKA1, PHTF1, PI3, PKIA, PLAU, PLCB2, PNMA3, POGLUT3,
PPL, PRRG4, PSMB8, PSMB9, PTGES, PTK2B, PTPRD, QPRT, RASSF2, RASSF4, RASSF9, RIMS1, RNASEL, RP11-174O3.3, RP11-665C16.9, RUSC2, S100A3, S1PR3, SAMD9L, SCEL, SERP2, SGCE, SLC12A8, SLC15A3, SLC6A3,
SLC7A8, SLC8A1, SLIT3, SMPDL3B, SNHG33, SRPX, ST14, ST6GALNAC1, STC1, STK32B, STMN3, STXBP6, STYK1, SYT12, SYT17, TAGLN, TFCP2, TGM1, TGM3, TIMP3, TMEM125, TMEM54, TMEM59L, TMEM63C, TMPRSS3,
TNF, TNNC1, TNNT2, TOX, TRIM15, TRIM29, TRO, TSPAN18, TUB, TUNAR, UBA7, UBC, VASN, VAX1, VDR, VIL1, VWDE, XAF1, XAGE2, YPEL4, ZBED2, ZDHHC2, ZNF256, ZNF469, ZNF514

Gene set: Cisplatin Resistant Igrov1 Lines GSE115939 1
Study: GSE115939
